Organism: Homo sapiens
Source: Harmonizome dataset Tahoe Therapeutics Tahoe 100M Perturbation Atlas
Set type: drug perturbation
Association: gene-drug perturbation associations by differential expression of gene following drug perturbation
Measurement: gene expression by RNA-seq

Increased expression (100):
RPS4X, RPS12, RPL23, RPL37A, RPS3, MORF4L2, NPM1, MXI1, NAV2, KCNMA1, HSP90AB1, RACK1, RPL26, SERINC1, RPS8, MT2A, KLF6, APP, YWHAG, ERRFI1, ARRDC3, MKI67, SPARC, RPS2, RPL5,
EIF1, TOP2A, SET, NACA, RPS17, NONO, ANLN, SEPTIN9, TPT1, ARL6IP1, TUBB, SFTPA2, SRGN, HSPA8, MYH9, RPL12, TRIO, RPL14, PRRC2C, HSPD1, RPL9, RPL37, RPL36, PABPC1, ACTN1,
EEF1A1, FUS, RPL7, RPL35, UBQLN1, RB1CC1, SPTBN1, RAI1, PTMA, RPL32, RPL17-C18orf32, YWHAE, RPL10A, RPL31, RPS6, CALU, EZR, UBA52, RPLP2, AMPD3, FLNB, CLTC, DNAJC5, RPL11, FLNA,
NEDD4L, RPS19, SRP14, KIF4A, TBC1D22A, RPL23A, NAP1L1, LDHA, HNRNPA2B1, HNRNPDL, HLA-B, TPM3, HSPA9, CAPN2, CEP250, RPS16, KRT18, RPS27, UBAP2L, GUK1, BUB3, CLTA, EIF3A, CALR, YBX1

Decreased expression (100):
- SOD2 (superoxide dismutase 2)
- FTH1 (ferritin heavy chain 1)
- GAPDH (glyceraldehyde-3-phosphate dehydrogenase)
- UGCG (UDP-glucose ceramide glucosyltransferase)
- FN1 (fibronectin 1)
- FNDC3B (fibronectin type III domain containing 3B)
- GLIS3 (GLIS family zinc finger 3)
- VCL (vinculin)
- CD44 (CD44 molecule (IN blood group))
- EXT1 (exostosin glycosyltransferase 1)
- VEGFA (vascular endothelial growth factor A)
- BICC1 (BicC family RNA binding protein 1)
- PGK1 (phosphoglycerate kinase 1)
- LOC112694756 (uncharaterized LOC112694756)
- SMAD3 (SMAD family member 3)
- MARCKS (myristoylated alanine rich protein kinase C substrate)
- FRMD4A (FERM domain containing 4A)
- VCAN (versican)
- TSC22D2 (TSC22 domain family member 2)
- PDE10A (phosphodiesterase 10A)
- ZSWIM6 (zinc finger SWIM-type containing 6)
- TAPBP (TAP binding protein)
- KYNU (kynureninase)
- CTSD (cathepsin D)
- TIMP2 (TIMP metallopeptidase inhibitor 2)
- DCBLD2 (discoidin, CUB and LCCL domain containing 2)
- C3 (complement C3)
- SERPINE1 (serpin family E member 1)
- PLOD2 (procollagen-lysine,2-oxoglutarate 5-dioxygenase 2)
- COL6A3 (collagen type VI alpha 3 chain)
- ABCA1 (ATP binding cassette subfamily A member 1)
- VIM (vimentin)
- NHS (NHS actin remodeling regulator)
- TNS3 (tensin 3)
- ZFP36L1 (ZFP36 like 1 zinc finger CCCH-type)
- PLIN2 (perilipin 2)
- EGR1 (early growth response 1)
- EDIL3 (EGF like and discoidin domains 3)
- ADM (adrenomedullin)
- LGALS3BP (galectin 3 binding protein)
- SDK1 (sidekick cell adhesion molecule 1)
- PHLDA1 (pleckstrin homology like domain family A member 1)
- QKI (QKI, KH domain containing RNA binding)
- RAI14 (retinoic acid induced 14)
- ZBTB20 (zinc finger and BTB domain containing 20)
- ERO1A (endoplasmic reticulum oxidoreductase 1 alpha)
- MSN (moesin)
- P4HB (prolyl 4-hydroxylase subunit beta)
- HSP90B1 (heat shock protein 90 beta family member 1)
- EPAS1 (endothelial PAS domain protein 1)
- NAMPT (nicotinamide phosphoribosyltransferase)
- SLC38A2 (solute carrier family 38 member 2)
- IQCJ-SCHIP1 (IQCJ-SCHIP1 readthrough)
- ATP2B1 (ATPase plasma membrane Ca2+ transporting 1)
- TXNIP (thioredoxin interacting protein)
- AKAP12 (A-kinase anchoring protein 12)
- IFIT2 (interferon induced protein with tetratricopeptide repeats 2)
- PTPRK (protein tyrosine phosphatase receptor type K)
- IL1RAPL1 (interleukin 1 receptor accessory protein like 1)
- IMMP2L (inner mitochondrial membrane peptidase subunit 2)
- IFIT3 (interferon induced protein with tetratricopeptide repeats 3)
- MAGI2 (membrane associated guanylate kinase, WW and PDZ domain containing 2)
- DIAPH2 (diaphanous related formin 2)
- IER3 (immediate early response 3)
- APLP2 (amyloid beta precursor like protein 2)
- RNF213 (ring finger protein 213)
- AGTPBP1 (ATP/GTP binding carboxypeptidase 1)
- DST (dystonin)
- ERBIN (erbb2 interacting protein)
- CITED2 (Cbp/p300 interacting transactivator with ED-rich tail 2)
- HILPDA (hypoxia inducible lipid droplet associated)
- DDX17 (DEAD-box helicase 17)
- SCARB1 (scavenger receptor class B member 1)
- TFPI (tissue factor pathway inhibitor)
- IGF2BP2 (insulin like growth factor 2 mRNA binding protein 2)
- WASF2 (WASP family member 2)
- GRIN2A (glutamate ionotropic receptor NMDA type subunit 2A)
- NR3C1 (nuclear receptor subfamily 3 group C member 1)
- NDRG1 (N-myc downstream regulated 1)
- ANXA2 (annexin A2)
- SETD5 (SET domain containing 5)
- TANC2 (tetratricopeptide repeat, ankyrin repeat and coiled-coil containing 2)
- LRRFIP1 (LRR binding FLII interacting protein 1)
- PDIA3 (protein disulfide isomerase family A member 3)
- ATXN1 (ataxin 1)
- PHLDB2 (pleckstrin homology like domain family B member 2)
- HLA-A (major histocompatibility complex, class I, A)
- AGAP1 (ArfGAP with GTPase domain, ankyrin repeat and PH domain 1)
- HMGA2 (high mobility group AT-hook 2)
- MAML2 (mastermind like transcriptional coactivator 2)
- BNIP3 (BCL2 interacting protein 3)
- EEF1G (eukaryotic translation elongation factor 1 gamma)
- FTL (ferritin light chain)
- SMARCA1 (SNF2 related chromatin remodeling ATPase 1)
- MYOF (myoferlin)
- ITGA3 (integrin subunit alpha 3)
- UBC (ubiquitin C)
- PAPPA (pappalysin 1)
- ZNF207 (zinc finger protein 207)
- RTN4 (reticulon 4)

Set: Bestatin_SNU-423
Bestatin perturbation in SNU-423 cell line (Tahoe Therapeutics)
